CPC019 MCF7 24H-BRD-K51189903-10.0
Homo sapiens, Enrichr library LINCS L1000 Chem Pert

Set type: genes differentially expressed after treatment with a drug or compound
Resource: https://clue.io/

Up-regulated or higher (44):
- ABCC5 (ATP binding cassette subfamily C member 5)
- NPEPL1 (aminopeptidase like 1)
- CYP2W1 (cytochrome P450 family 2 subfamily W member 1)
- PKLR (pyruvate kinase L/R)
- COL4A3 (collagen type IV alpha 3 chain)
- TRIM13 (tripartite motif containing 13)
- FOXM1 (forkhead box M1)
- ADH5 (alcohol dehydrogenase 5 (class III), chi polypeptide)
- GRID2 (glutamate ionotropic receptor delta type subunit 2)
- HNRNPA3 (heterogeneous nuclear ribonucleoprotein A3)
- HUS1 (HUS1 checkpoint clamp component)
- CDH3 (cadherin 3)
- SLC27A3 (solute carrier family 27 member 3)
- COL8A2 (collagen type VIII alpha 2 chain)
- ZWINT (ZW10 interacting kinetochore protein)
- ITCH (itchy E3 ubiquitin protein ligase)
- ATF5 (activating transcription factor 5)
- INF2 (inverted formin 2)
- ARHGAP12 (Rho GTPase activating protein 12)
- STK10 (serine/threonine kinase 10)
- ZXDC (ZXD family zinc finger C)
- ZWILCH (zwilch kinetochore protein)
- APOE (apolipoprotein E)
- C2CD5 (C2 calcium dependent domain containing 5)
- PNP (purine nucleoside phosphorylase)
- ZXDB (zinc finger X-linked duplicated B)
- KCND3 (potassium voltage-gated channel subfamily D member 3)
- UBQLN2 (ubiquilin 2)
- CBLL1 (Cbl proto-oncogene like 1)
- NPHP4 (nephrocystin 4)
- ASRGL1 (asparaginase and isoaspartyl peptidase 1)
- ERLIN1 (ER lipid raft associated 1)
- BTF3P11 (basic transcription factor 3 pseudogene 11)
- BTBD2 (BTB domain containing 2)
- JUN (Jun proto-oncogene, AP-1 transcription factor subunit)
- SNCA (synuclein alpha)
- PGGT1B (protein geranylgeranyltransferase type I subunit beta)
- STX1A (syntaxin 1A)
- COMMD8 (COMM domain containing 8)
- GRIK1 (glutamate ionotropic receptor kainate type subunit 1)
- ING1 (inhibitor of growth family member 1)
- EI24 (EI24 autophagy associated transmembrane protein)
- REEP4 (receptor accessory protein 4)
- CCDC91 (coiled-coil domain containing 91)

Down-regulated or lower (16):
- ADAM17 (ADAM metallopeptidase domain 17)
- ADRB3 (adrenoceptor beta 3)
- ARRB2 (arrestin beta 2)
- ATP2A3 (ATPase sarcoplasmic/endoplasmic reticulum Ca2+ transporting 3)
- BPESC1 (blepharophimosis, epicanthus inversus and ptosis candidate 1)
- CTNNA1 (catenin alpha 1)
- DAXX (death domain associated protein)
- DHRS2 (dehydrogenase/reductase 2)
- DRD3 (dopamine receptor D3)
- G6PC2 (glucose-6-phosphatase catalytic subunit 2)
- HNF4A (hepatocyte nuclear factor 4 alpha)
- MYL9 (myosin light chain 9)
- NUDT7 (nudix hydrolase 7)
- SMC4 (structural maintenance of chromosomes 4)
- TIMM17B (translocase of inner mitochondrial membrane 17B)
- ZNF862 (zinc finger protein 862)
